Organism: Homo sapiens
Source: Enrichr library LINCS L1000 Chem Pert
Set type: genes differentially expressed after treatment with a drug or compound
Resource: https://clue.io/

Up-regulated or higher (108):
AASS ACTG1 ADH5 AKR1B1 ALDH3A2 ALDOB AMT AMZ2 ANKRA2 ANKRD12 ANXA2P1 APBA1 APBB2 APEH APOE ARHGAP19 ARHGAP22 ARIH1 ARRB2 ATP1A1 ATP2A2 ATP2B1 ATP6V0A2 AURKA BBS4
BICD2 BNC2 BSPRY CACFD1 CACNA1I CASKIN2 CCKAR CCL25 CCND2 CCR3 CD55 CD81 CDC40 CDHR1 CEP104 CEP76 CHMP1B CLDN7 CLN3 CNPY2 CPD CRBN CTTN CYLD DICER1
DMWD DR1 DTL EDA EI24 EP300 EPOR ERG ERGIC3 ERLIN1 F13B FAM149B1 FOXC2 GPC1 GPR22 HEBP1 HLF HLTF HNF4G HNRNPAB HSP90B1 HSPH1 IFT122 IGHM KCND3
KLHL21 LAP3 LOXL1 MBNL2 MELK METTL4 NOTCH1 ODR4 OR2S2 P4HA2 PAX4 PLCE1 PNP PRDX6 PRR5 PTCD1 PTK2B RAD50 RITA1 RPAP1 SH3BP5 SLC27A3 SLC30A10 SMC1A SMG7-AS1
ST18 STIMATE SYNGR3 TAF1A TMEM258 USP14 XPNPEP2 ZNF586

Down-regulated or lower (46):
ADAMTS7 ADGRE5 ADK ANK1 ANO10 ARID5B CAD CALU CD164 CNOT6 CNOT8 CPNE6 CPOX CPSF7 CTTN CUL9 CYP4A11 DSN1 DUSP7 DUT DYRK1B EIF1 ERLIN1 EYA2 FUBP1
G6PC2 GABBR2 GPD2 HNF4A IGFBP3 IL17RC IL1R1 KRT10 NUDT7 PCM1 PDE4DIP PPIA QKI RASA1 SNTB2 STAT5B TIMM9 YRDC ZWINT ZXDB ZXDC

Gene list: CPC013 MCF7 6H-btb06091sc-10.0
